Organism: Homo sapiens
Source: Harmonizome dataset Tahoe Therapeutics Tahoe 100M Perturbation Atlas
Set type: drug perturbation
Association: gene-drug perturbation associations by differential expression of gene following drug perturbation
Measurement: gene expression by RNA-seq

Increased expression (100):
PM20D1, PDLIM5, DST, EFNA5, TGFBR1, PDE10A, GBE1, TRIO, CXCL8, FNDC3B, MYOF, HSP90B1, LIMCH1, ELL2, CDH11, PTEN, PCBP2, ESYT2, HSPD1, ERRFI1, COL8A1, SLC39A8, KYNU, PSD3, IGFBP3,
SAMD4A, NEK7, CRIM1, LSAMP, EPB41L3, ZSWIM6, MGAT5, SPAG9, PDE7B, EPHA4, DOCK4, DYNC1H1, UBA6, PJA2, RNF19A, CENPF, EZR, CHD1, FAM13A, ERO1A, HELZ, NR4A3, SLC2A3, SMOC1, FMNL2,
VMP1, NBAS, PPFIBP1, SLC2A13, NCKAP1, AGTPBP1, CTNNAL1, COL4A6, ANTXR1, SLF1, DNER, WWTR1, CREB3L2, PTPRD, ZNF292, RERE, TMX4, NUP58, INTS6, IMMP2L, BTAF1, DGKD, CHL1, ASCC3, MARCHF1,
PRKAA2, CDC73, PLCB4, TPM3, P3H2, COPA, SPOPL, HIVEP2, RICTOR, SERPINB2, ANP32E, IFIT2, CARD16, NFAT5, KMT2E, UTY, PPP1R3C, PHLDA1, MAP7, HSP90AB1, SPOCK1, SPTBN1, JMJD1C, PTPN14, CD109

Decreased expression (100):
TMSB10, TPT1, FN1, PTMA, VIM, CYP1B1, GAPDH, RPS24, CD55, RPLP1, RPS6, TM4SF1, RPL35A, RPL26, RPL31, RPL12, RPL37A, RPS8, RPS19, RPL19, RPS21, RPS12, RPL36A, FTL, RPL34,
RPS27A, RPL9, RPLP0, RPL23, RPS23, S100A6, HLA-B, TFPI2, RPS3, NUCKS1, B2M, SOX4, RPLP2, ADAMTS6, RPS14, RPL38, RPL11, RPL37, CTSL, WARS1, RPS17, RPL36, BASP1, HLA-A, CDH13,
RPS25, PITPNC1, RPS4X, S100A10, NAP1L1, RPL7A, ACTG1, RPS16, RPS13, RPS29, RACK1, RPS11, SRGN, TBXT, RPS27, ZC3HAV1, ATP5F1E, STC1, RPL35, LMNA, ASTN2, EIF1, EIF4A1, PCBP3, INHBA,
RPL5, AKR1C1, RPL32, PRSS23, RPS28, IFIH1, SMYD3, GNAS, RPL18, FOXC1, SFTPA2, SLC25A37, MT2A, PRRC2C, SERPINE2, RPS5, RPS10, PLCB1, UQCRB, RPL30, RSL1D1, RPS15, SLC7A2, TMSB4X, RPL17-C18orf32

Gene set: Busulfan_NCI-H460
Busulfan perturbation in NCI-H460 cell line (Tahoe Therapeutics)
